LJP005 A549 24H-WZ-3105-0.12
Homo sapiens, Enrichr library LINCS L1000 Chem Pert

Set type: genes differentially expressed after treatment with a drug or compound
Resource: https://clue.io/

Up-regulated or higher (53):
TRDV3, SCGB2A2, MAGEA1, TCF4, SCG2, APOD, CYTL1, SESN1, ZFP36L2, S100A8, IL7R, TRD, H1-2, CPM, A2M, LAPTM5, IER3, SFN, LEF1, HMGB1, GPM6B, ELK3, SORL1, H2AC6, MAGEA6,
LCP1, RCAN1, OSR2, MAGEA4, S100A7, PI3, ACP3, USP7, H2BC12, MAGEA12, IL13RA2, FHL1, PTGDS, DUSP6, CD93, H2BC12L, IFI6, CPE, HOXA10, SPARCL1, HBB, RGS5, RCAN2, MMP9, CCL2,
OLFM4, GAS7, FOSL1

Down-regulated or lower (49):
- ALDH3A1 (aldehyde dehydrogenase 3 family member A1)
- FXYD2 (FXYD domain containing ion transport regulator 2)
- FGFR3 (fibroblast growth factor receptor 3)
- ASNS (asparagine synthetase (glutamine-hydrolyzing))
- WARS1 (tryptophanyl-tRNA synthetase 1)
- PLAAT3 (phospholipase A and acyltransferase 3)
- KDELR3 (KDEL endoplasmic reticulum protein retention receptor 3)
- LBH (LBH regulator of Wnt signaling pathway)
- ABCC3 (ATP binding cassette subfamily C member 3)
- RHOBTB3 (Rho related BTB domain containing 3)
- PHYH (phytanoyl-CoA 2-hydroxylase)
- SLC2A10 (solute carrier family 2 member 10)
- ASS1 (argininosuccinate synthase 1)
- MARCKSL1 (MARCKS like 1)
- KLF4 (KLF transcription factor 4)
- ALDH3B1 (aldehyde dehydrogenase 3 family member B1)
- CA12 (carbonic anhydrase 12)
- POLD4 (DNA polymerase delta 4, accessory subunit)
- EPS8L2 (EPS8 signaling adaptor L2)
- WWP1 (WW domain containing E3 ubiquitin protein ligase 1)
- MARCHF6 (membrane associated ring-CH-type finger 6)
- HSPA2 (heat shock protein family A (Hsp70) member 2)
- PENK (proenkephalin)
- PCK2 (phosphoenolpyruvate carboxykinase 2, mitochondrial)
- ALOX5 (arachidonate 5-lipoxygenase)
- RARRES1 (retinoic acid receptor responder 1)
- AKR1C1 (aldo-keto reductase family 1 member C1)
- PLK2 (polo like kinase 2)
- S100P (S100 calcium binding protein P)
- AKR1C2 (aldo-keto reductase family 1 member C2)
- CYP1B1 (cytochrome P450 family 1 subfamily B member 1)
- CHL1 (cell adhesion molecule L1 like)
- NIPSNAP1 (nipsnap homolog 1)
- CDH6 (cadherin 6)
- CHST2 (carbohydrate sulfotransferase 2)
- CYBA (cytochrome b-245 alpha chain)
- GAA (alpha glucosidase)
- SLC4A4 (solute carrier family 4 member 4)
- GALE (UDP-galactose-4-epimerase)
- TBL1X (transducin beta like 1 X-linked)
- SEL1L3 (SEL1L family member 3)
- ME1 (malic enzyme 1)
- TPPP3 (tubulin polymerization promoting protein family member 3)
- CD44 (CD44 molecule (IN blood group))
- MB (myoglobin)
- LIMCH1 (LIM and calponin homology domains 1)
- PLAAT4 (phospholipase A and acyltransferase 4)
- IFRD2 (interferon related developmental regulator 2)
- EPHX1 (epoxide hydrolase 1)
